SA-419010
Homo sapiens, Enrichr library LINCS L1000 Chem Pert Consensus Sigs

Set type: genes differentially expressed after treatment with a drug or compound
Resource: https://maayanlab.cloud/sigcom-lincs/#/Download

Up-regulated or higher (242):
PNMA2, TNFAIP6, KRT19, CZIB, MMD, FJX1, KLRB1, PPP1R3C, NMRK1, ADH5, CCND1, G3BP1, GZMB, SKAP2, PRKAR2B, KRAS, PPP2R3C, FGL2, NPY, GALNT12, LYZ, DPM3, JCHAIN, RACGAP1, CKS1B,
FCGBP, SEC23A, TNFAIP8, PLEK, SERPINB1, CDKN3, FCER1G, TUBA4A, SACS, POLR3K, ALOX5, ZBED8, ANXA3, TMOD1, ARHGDIB, DUSP5, S100A9, PARP2, MPO, SLC1A3, SLAMF7, IL13RA2, ELANE, CYREN, GBP1,
UAP1, RETN, CKS2, IL7R, PCNA, ALDH1A3, CEACAM6, PADI2, PIP, COA1, RPA3, TMEM47, NUDT1, MGP, EFEMP1, SLC24A3, SUB1, CCNA2, DEFA4, BMI1, PLSCR1, GNAQ, SLPI, SMC1A, PUDP,
MDK, ERI2, ITGB3BP, TSPAN13, MAGEH1, MS4A3, CXCL13, UBR7, S100P, BCL2A1, PRDX4, EXOSC8, GCNT3, CHMP5, MARCKS, TFPI2, PON2, DACT1, FKBP11, ENC1, RBX1, CYCS, GCA, SLC4A4, PTPRCAP,
LCN2, HIGD1A, ATF1, LMO2, DYNLT1, MGST3, RGS4, IFT27, B3GNT2, SNRPG, TMEM106B, GNL3, GSTM3, NANOG, KLF10, DHDDS, NAMPT, RAD54B, CLC, UTP14A, GPR183, SRGN, CYBRD1, MPHOSPH6, ERAP2,
PITPNC1, PRIM1, SLC16A2, MAD2L1, HLA-DMB, RGS1, CCL8, WT1, JPT1, KRT20, XK, PTTG1, HSBP1, PLAT, ALDH3B2, GZMA, NKG7, LOXL2, POLR2K, SPART, RPS26, SYNE2, SCG5, RAB13, POLE2,
TSEN2, STK17A, GUCY1B1, RPL26L1, TARP, NXT2, PPP3CB, CCL4, MRPL17, MDFIC, PLGRKT, TSPAN12, VAMP5, TMEM106C, FPR1, CAV1, PAQR3, ADIRF, MRPL58, HOPX, NXT1, GNG11, COX17, LY96, DLGAP5,
LIPT1, PLAC8, PLAAT4, GALNT1, DCK, MMP9, REEP5, GUK1, ATOX1, TXNDC15, ADAMDEC1, G0S2, CRIPT, CRISP3, PLBD1, YEATS4, COMMD10, MGAM, HMMR, FXYD3, GYPC, SAMSN1, APOC1, SLC35F2, TCF21,
DUSP2, SEC61G, GNLY, PROM1, CFLAR, CAV2, BASP1, MNDA, TENT5C, KMO, NUP107, ALG5, TYROBP, CCNB2, HILPDA, TFPI, TOB1, HP, LYPLA1, CCR7, VRK1, LSM2, CST7, CXCL8, PLEKHF2,
CD69, GTF2H5, NCAPG, PRF1, AK4, STOM, MRPS16, NUDT11, HLA-DQB1, PDE1A, RARRES1, AKR1B10, UBL5, CD48, LMO4, CAMK2N1, S100A8

Down-regulated or lower (247):
ABAT, ABCC6, ABHD2, ACSL1, ACTN4, AEBP1, AFM, ALB, ALCAM, ALDH1A1, ALDH1A2, ALDH5A1, AMOTL2, ANXA5, APLP2, APOA2, APOD, AQP3, ARHGEF3, ARID1A, ARPP19, ASCC1, ASPN, ASRGL1, ATF4,
ATP6V0E2, AZGP1, BECN1, BHMT2, BMP7, BPTF, BRD4, CADM1, CALML3, CASP2, CCN2, CCNI, CD1B, CD1E, CD36, CDH1, CEMIP, CHAC1, CLDN3, CLTC, COL11A1, COL18A1, COL3A1, COL6A1, COMP,
COPA, CRK, CRP, CST1, CST4, CTSK, CXCL14, CYB5R2, CYFIP2, DACH1, DCN, DCT, DCTD, DDIT4, DDX10, DDX3Y, DSP, DST, EDNRB, EGFL6, EIF1AY, EIF5A, ELOVL4, ENAH, EPB41L3,
EPCAM, EPHX1, ERBB4, ESR1, EXPH5, FABP7, FBXO2, FGFR1, FHOD3, FLG, FLNA, FOXO3, FRY, GALNT6, GAS2, GATA3, GDF15, GLB1L2, GNAS, GPC3, GRB14, GREB1, GSE1, GSTT1, HEBP2,
HELZ, HGF, HLA-A, HMG20B, HMOX1, HNRNPD, HNRNPU, HOOK2, HPN, HSP90AB1, HSP90B1, HSPA1A, HSPA6, HYAL1, IFI6, IFNAR1, IGF1, IGFBP6, INHBE, INPPL1, INSR, ITIH2, ITPR2, IVD, JAG1,
JUND, KDM5D, KLF11, KLF13, KMT2A, KRT14, KRT6A, L1CAM, LGALS8, LGR5, LMCD1, LPIN1, LPP, LRRC15, LRRN3, LUM, MACF1, MAFG, MAOB, MAP7, MARCO, MBNL2, MCCC2, MEOX2, MFAP2,
MKNK1, MSX1, MTUS1, MYO1D, MYO6, NAV2, NCOR2, NEBL, NEFH, NFATC3, NFYC, NID1, NINL, NPIPA1, OSBPL10, PABPC3, PAH, PAPSS1, PBX3, PCBP2, PCDH9, PCOLCE, PDGFRA, PDZK1, PERP,
PIEZO1, PKN1, PLA2G15, PLD3, PLEKHB1, PLLP, PON3, PPP2R1B, PRDX1, PSAP, RBP4, RCBTB2, RELN, RETREG1, RGCC, RPS4Y1, RRAGC, SCNN1A, SEC14L1, SELENOP, SEMA5A, SERPINA7, SERPINB5, SERPINF1, SERTAD2,
SETD5, SH3BP4, SIK3, SLC11A2, SLC16A6, SLC17A6, SLC25A6, SLC27A2, SLC3A2, SLC47A1, SLCO4A1, SMAD1, SORBS2, SPEN, SRP14, SS18L1, SVIL, SYBU, SYCP2, SYNJ2, SYT1, TACSTD2, TCF12, TFF3, TGFBR3,
THBS2, TLK2, TMCC1, TMPRSS3, TNS3, TPD52L1, TPP1, TPPP3, TRIM29, TRPS1, TUBB2B, TYRP1, UBXN7, UGT2B4, USP6NL, USP7, USP9Y, WFDC1, YBX1, ZBED1, ZMAT3, ZNF395
